Gene set: Fusidic acid_A-427
Species: Homo sapiens
Database: Harmonizome dataset Tahoe Therapeutics Tahoe 100M Perturbation Atlas
Description: Fusidic acid perturbation in A-427 cell line (Tahoe Therapeutics)
Set type: drug perturbation
Association: gene-drug perturbation associations by differential expression of gene following drug perturbation
Measurement: gene expression by RNA-seq

Increased expression (100):
- SCD (stearoyl-CoA desaturase)
- HSP90AA1 (heat shock protein 90 alpha family class A member 1)
- HMGA2 (high mobility group AT-hook 2)
- HSP90AB1 (heat shock protein 90 alpha family class B member 1)
- HNRNPA2B1 (heterogeneous nuclear ribonucleoprotein A2/B1)
- NLGN1 (neuroligin 1)
- RRM2 (ribonucleotide reductase regulatory subunit M2)
- YAP1 (Yes1 associated transcriptional regulator)
- ASPH (aspartate beta-hydroxylase)
- ERC1 (ELKS/RAB6-interacting/CAST family member 1)
- INTS6 (integrator complex subunit 6)
- ADIPOR2 (adiponectin receptor 2)
- NAP1L1 (nucleosome assembly protein 1 like 1)
- MACF1 (microtubule actin crosslinking factor 1)
- CALR (calreticulin)
- ITGB1 (integrin subunit beta 1)
- JMJD1C (jumonji domain containing 1C)
- HNRNPH1 (heterogeneous nuclear ribonucleoprotein H1)
- ANXA1 (annexin A1)
- SMC4 (structural maintenance of chromosomes 4)
- PDE4D (phosphodiesterase 4D)
- DST (dystonin)
- PITPNC1 (phosphatidylinositol transfer protein cytoplasmic 1)
- HNRNPU (heterogeneous nuclear ribonucleoprotein U)
- WWOX (WW domain containing oxidoreductase)
- TAS2R14 (taste 2 receptor member 14)
- ENO1 (enolase 1)
- DENND5A (DENN domain containing 5A)
- HSPA8 (heat shock protein family A (Hsp70) member 8)
- ERO1A (endoplasmic reticulum oxidoreductase 1 alpha)
- HSP90B1 (heat shock protein 90 beta family member 1)
- CANX (calnexin)
- ZNF638 (zinc finger protein 638)
- TRA2B (transformer 2 beta homolog)
- PCDH9 (protocadherin 9)
- AGAP1 (ArfGAP with GTPase domain, ankyrin repeat and PH domain 1)
- ASXL1 (ASXL transcriptional regulator 1)
- DYNC1H1 (dynein cytoplasmic 1 heavy chain 1)
- NHSL1 (NHS like 1)
- TPM3 (tropomyosin 3)
- LPP (LIM domain containing preferred translocation partner in lipoma)
- HSPH1 (heat shock protein family H (Hsp110) member 1)
- EHBP1 (EH domain binding protein 1)
- HIVEP2 (HIVEP zinc finger 2)
- IMMP2L (inner mitochondrial membrane peptidase subunit 2)
- PRKCE (protein kinase C epsilon)
- RIMS2 (regulating synaptic membrane exocytosis 2)
- TRIO (trio Rho guanine nucleotide exchange factor)
- LRMDA (leucine rich melanocyte differentiation associated)
- SYNE2 (spectrin repeat containing nuclear envelope protein 2)
- XPOT (exportin for tRNA)
- ANKRD11 (ankyrin repeat domain 11)
- PRELID2 (PRELI domain containing 2)
- LRBA (LPS responsive beige-like anchor protein)
- PKM (pyruvate kinase M1/2)
- USP9X (ubiquitin specific peptidase 9 X-linked)
- SPTBN1 (spectrin beta, non-erythrocytic 1)
- EXOC4 (exocyst complex component 4)
- DIP2B (DIP2 acetate--CoA ligase B (putative))
- EZH2 (enhancer of zeste 2 polycomb repressive complex 2 subunit)
- HNRNPA1 (heterogeneous nuclear ribonucleoprotein A1)
- EIF4G3 (eukaryotic translation initiation factor 4 gamma 3)
- AFF4 (ALF transcription elongation factor 4)
- DDX5 (DEAD-box helicase 5)
- ETV6 (ETS variant transcription factor 6)
- PPP6R3 (protein phosphatase 6 regulatory subunit 3)
- DOCK1 (dedicator of cytokinesis 1)
- SRRM2 (serine/arginine repetitive matrix 2)
- TPT1 (tumor protein, translationally-controlled 1)
- ZSWIM6 (zinc finger SWIM-type containing 6)
- SFPQ (splicing factor proline and glutamine rich)
- RNF213 (ring finger protein 213)
- DNAJC5 (DnaJ heat shock protein family (Hsp40) member C5)
- ALMS1 (ALMS1 centrosome and basal body associated protein)
- MKI67 (marker of proliferation Ki-67)
- IGF2BP2 (insulin like growth factor 2 mRNA binding protein 2)
- R3HDM2 (R3H domain containing 2)
- BABAM2 (BRISC and BRCA1 A complex member 2)
- TBC1D5 (TBC1 domain family member 5)
- DNAJA1 (DnaJ heat shock protein family (Hsp40) member A1)
- NPM1 (nucleophosmin 1)
- HUWE1 (HECT, UBA and WWE domain containing E3 ubiquitin protein ligase 1)
- SLC7A11 (solute carrier family 7 member 11)
- RERE (arginine-glutamic acid dipeptide repeats)
- PMEPA1 (prostate transmembrane protein, androgen induced 1)
- COMMD10 (COMM domain containing 10)
- HSPA9 (heat shock protein family A (Hsp70) member 9)
- HERC4 (HECT and RLD domain containing E3 ubiquitin protein ligase 4)
- IGF2BP3 (insulin like growth factor 2 mRNA binding protein 3)
- NEBL (nebulette)
- PSMD2 (proteasome 26S subunit ubiquitin receptor, non-ATPase 2)
- SKIL (SKI like proto-oncogene)
- MSRB3 (methionine sulfoxide reductase B3)
- RPL41 (ribosomal protein L41)
- LRRC23 (leucine rich repeat containing 23)
- CTNNA1 (catenin alpha 1)
- SIPA1L1 (signal induced proliferation associated 1 like 1)
- ZFAND3 (zinc finger AN1-type containing 3)
- PTMA (prothymosin alpha)
- GBE1 (1,4-alpha-glucan branching enzyme 1)

Decreased expression (100):
- GAPDH (glyceraldehyde-3-phosphate dehydrogenase)
- VIM (vimentin)
- ATP5F1B (ATP synthase F1 subunit beta)
- SLC2A3 (solute carrier family 2 member 3)
- PHLDA1 (pleckstrin homology like domain family A member 1)
- CELF2 (CUGBP Elav-like family member 2)
- SMURF2 (SMAD specific E3 ubiquitin protein ligase 2)
- EGLN1 (egl-9 family hypoxia inducible factor 1)
- CXADR (CXADR cell adhesion molecule)
- NCEH1 (neutral cholesterol ester hydrolase 1)
- ZBTB20 (zinc finger and BTB domain containing 20)
- AREG (amphiregulin)
- PABPC1 (poly(A) binding protein cytoplasmic 1)
- MGAT4C (MGAT4 family member C)
- EEF2 (eukaryotic translation elongation factor 2)
- ITGBL1 (integrin subunit beta like 1)
- NEK7 (NIMA related kinase 7)
- TXNRD1 (thioredoxin reductase 1)
- NDUFV2 (NADH:ubiquinone oxidoreductase core subunit V2)
- KLHL24 (kelch like family member 24)
- NR5A2 (nuclear receptor subfamily 5 group A member 2)
- HMGA1 (high mobility group AT-hook 1)
- DLC1 (DLC1 Rho GTPase activating protein)
- CCN2 (cellular communication network factor 2)
- ARL5B (ARF like GTPase 5B)
- EDN1 (endothelin 1)
- RPS16 (ribosomal protein S16)
- PFN1 (profilin 1)
- DPYD (dihydropyrimidine dehydrogenase)
- RPLP0 (ribosomal protein lateral stalk subunit P0)
- CCNL1 (cyclin L1)
- SNCA (synuclein alpha)
- DKK1 (dickkopf Wnt signaling pathway inhibitor 1)
- ADAM17 (ADAM metallopeptidase domain 17)
- MDM2 (MDM2 proto-oncogene)
- KIF5B (kinesin family member 5B)
- ZFR (zinc finger RNA binding protein)
- RPS6 (ribosomal protein S6)
- CLDN1 (claudin 1)
- SYT1 (synaptotagmin 1)
- TMEM123 (transmembrane protein 123)
- EEF1G (eukaryotic translation elongation factor 1 gamma)
- OXR1 (oxidation resistance 1)
- PPP2R2A (protein phosphatase 2 regulatory subunit Balpha)
- RPL11 (ribosomal protein L11)
- CRISPLD1 (cysteine rich secretory protein LCCL domain containing 1)
- WASF2 (WASP family member 2)
- CPOX (coproporphyrinogen oxidase)
- YBX1 (Y-box binding protein 1)
- EIF1 (eukaryotic translation initiation factor 1)
- HSPB1 (heat shock protein family B (small) member 1)
- HLA-A (major histocompatibility complex, class I, A)
- NFE2L2 (NFE2 like bZIP transcription factor 2)
- POLR2A (RNA polymerase II subunit A)
- MON2 (MON2 regulator of endosome-to-Golgi trafficking)
- GNAI1 (G protein subunit alpha i1)
- BCAS3 (BCAS3 microtubule associated cell migration factor)
- RPL8 (ribosomal protein L8)
- SBF2 (SET binding factor 2)
- WDR43 (WD repeat domain 43)
- RPS23 (ribosomal protein S23)
- BCHE (butyrylcholinesterase)
- PIK3CA (phosphatidylinositol-4,5-bisphosphate 3-kinase catalytic subunit alpha)
- RPS5 (ribosomal protein S5)
- ETNK1 (ethanolamine kinase 1)
- PARD6B (par-6 family cell polarity regulator beta)
- CDK17 (cyclin dependent kinase 17)
- TEAD1 (TEA domain transcription factor 1)
- RNF13 (ring finger protein 13)
- RICTOR (RPTOR independent companion of MTOR complex 2)
- THOC1 (THO complex subunit 1)
- CHD1 (chromodomain helicase DNA binding protein 1)
- LDHB (lactate dehydrogenase B)
- SLC25A36 (solute carrier family 25 member 36)
- RPLP2 (ribosomal protein lateral stalk subunit P2)
- PPDPF (pancreatic progenitor cell differentiation and proliferation factor)
- RB1CC1 (RB1 inducible coiled-coil 1)
- PRKCI (protein kinase C iota)
- ERBB4 (erb-b2 receptor tyrosine kinase 4)
- NPEPPS (aminopeptidase puromycin sensitive)
- S100A6 (S100 calcium binding protein A6)
- PLK2 (polo like kinase 2)
- FBXL20 (F-box and leucine rich repeat protein 20)
- KHDRBS1 (KH RNA binding domain containing, signal transduction associated 1)
- SLC49A4 (solute carrier family 49 member 4)
- RPL32 (ribosomal protein L32)
- MPG (N-methylpurine DNA glycosylase)
- LOC112694756 (uncharaterized LOC112694756)
- UAP1 (UDP-N-acetylglucosamine pyrophosphorylase 1)
- TIGAR (TP53 induced glycolysis regulatory phosphatase)
- CCNI (cyclin I)
- RPS25 (ribosomal protein S25)
- DTNA (dystrobrevin alpha)
- MATR3 (matrin 3)
- NIPSNAP2 (nipsnap homolog 2)
- SEC22A (SEC22 homolog A, vesicle trafficking protein)
- SETD5 (SET domain containing 5)
- TSPAN5 (tetraspanin 5)
- NME2 (NME/NM23 nucleoside diphosphate kinase 2)
- IPMK (inositol polyphosphate multikinase)
